AA-22-PQ14_10uM
Homo sapiens, Harmonizome dataset NIBR DRUG-seq U2OS MoA Box Gene Expression Profiles

Dose=10uM, trans-3,4,4a,5,10,10a-hexahydro-9-iodo-6-methoxy-4-methyl-2H-naphth[2,3-b]-1,4-oxazine, ADRA1A agonist targeting ADRA1A (Novartis, 15131080)

Link: https://pubchem.ncbi.nlm.nih.gov/compound/15131080
Set type: drug perturbation
Association: gene-drug perturbation associations by differential expression of gene following drug perturbation
Measurement: gene expression by RNA-seq

Increased expression (34):
- KISS1 (KiSS-1 metastasis suppressor)
- RPLP2 (ribosomal protein lateral stalk subunit P2)
- TGM2 (transglutaminase 2)
- ATP6V0B (ATPase H+ transporting V0 subunit b)
- HMGA1 (high mobility group AT-hook 1)
- HDAC5 (histone deacetylase 5)
- FAU (FAU ubiquitin like and ribosomal protein S30 fusion)
- MYL2 (myosin light chain 2)
- ALPL (alkaline phosphatase, biomineralization associated)
- MFSD2B (MFSD2 lysolipid transporter B, sphingolipid)
- RPL18A (ribosomal protein L18a)
- APOBEC3B (apolipoprotein B mRNA editing enzyme catalytic subunit 3B)
- MT2A (metallothionein 2A)
- NME1-NME2 (NME1-NME2 readthrough)
- SAA2 (serum amyloid A2)
- ARPC1B (actin related protein 2/3 complex subunit 1B)
- SYTL3 (synaptotagmin like 3)
- MYEOV (myeloma overexpressed)
- UBC (ubiquitin C)
- RPS9 (ribosomal protein S9)
- RPL15 (ribosomal protein L15)
- COX7C (cytochrome c oxidase subunit 7C)
- PSMB3 (proteasome 20S subunit beta 3)
- ITGB5 (integrin subunit beta 5)
- TIMP1 (TIMP metallopeptidase inhibitor 1)
- MVP (major vault protein)
- FKBP1A (FKBP prolyl isomerase 1A)
- LRRC8A (leucine rich repeat containing 8 VRAC subunit A)
- NNMT (nicotinamide N-methyltransferase)
- ID3 (inhibitor of DNA binding 3)
- SCARA3 (scavenger receptor class A member 3)
- IFITM3 (interferon induced transmembrane protein 3)
- KRT18 (keratin 18)
- UBA52 (ubiquitin A-52 residue ribosomal protein fusion product 1)

Decreased expression (12):
S100A10, SNAPC1, KRT75, TUFT1, MAGED1, STRA6, TMSB4X, ELAVL1, GOLM1, GLIPR2, SELENOW, FSCN1
